Organism: Homo sapiens
Source: Enrichr library LINCS L1000 Chem Pert
Set type: genes differentially expressed after treatment with a drug or compound
Resource: https://clue.io/

Up-regulated or higher (133):
AASS, ABHD2, ABR, ACOX3, ACSF2, ADCY2, ADH5, AGO2, AKR1B1, AKR1C3, ANP32A, AP2S1, APOE, AQP1, ASRGL1, ATF1, ATG9A, ATP11A, ATP1A1, ATP2B1, ATP2C1, ATP5F1D, ATXN10, AZGP1P1, BAHCC1,
BTF3P11, C2CD5, C5, CAV2, CCL25, CDC14A, CDHR1, CEP72, CEP76, CLCNKB, CLDN7, CNPY3, COL1A1, CORIN, CPD, CYP2W1, DBH, DCAF11, DDX28, DIPK2B, DNAJC6, DNMT1, DTL, EDA2R, EMC7,
ENTREP3, EPOR, ERC2, ERLIN1, FBXO9, FZD3, GAPDH, GMFB, GRIK1, GTF2H2B, HNRNPAB, HNRNPH3, HSD17B11, JPT2, JUN, KCNJ5, KDM4B, KIF15, KIF5C, KLHL22, LAMB4, LIMK1, LOXL2, MAIP1, MGRN1,
MNAT1, MOCS2, NABP1, NEU2, NFATC3, NOS3, NOTCH1, NOX4, NPM1, NQO2, NRP2, OR2B2, PAX4, PCLAF, PGAM1, PHKB, PLCE1, PLP1, PLS3, PLSCR2, PLXDC1, PLXNA1, PODXL, PPP1R14B, PRNP,
PROM1, PRPH, PTGDR, PTK2B, RBKS, RFPL2, RFX1, RIMS2, RNASEH2A, SLC22A1, SLC27A3, SLC29A1, SLC30A10, SMC1A, SMYD3, SNCA, SPN, SSTR3, SYK, TAF4, TAX1BP1, TBC1D1, TBPL1, TCF12, TM4SF1,
TM9SF1, TNFAIP8, TNFRSF11B, TRAPPC3, UBE2C, WASHC3, WFDC8, ZNF329

Down-regulated or lower (77):
- BGN (biglycan)
- ASB8 (ankyrin repeat and SOCS box containing 8)
- CDC5L (cell division cycle 5 like)
- CAPRIN1 (cell cycle associated protein 1)
- ACRV1 (acrosomal vesicle protein 1)
- BIN1 (bridging integrator 1)
- BLNK (B cell linker)
- ADCY2 (adenylate cyclase 2)
- RECK (reversion inducing cysteine rich protein with kazal motifs)
- ZC2HC1C (zinc finger C2HC-type containing 1C)
- CEP135 (centrosomal protein 135)
- GABRR2 (gamma-aminobutyric acid type A receptor subunit rho2)
- ARHGAP35 (Rho GTPase activating protein 35)
- KLHL23 (kelch like family member 23)
- CCDC33 (coiled-coil domain containing 33)
- ERG (ETS transcription factor ERG)
- CDK16 (cyclin dependent kinase 16)
- NUS1P3 (NUS1 pseudogene 3)
- GM2A (ganglioside GM2 activator)
- DCLK2 (doublecortin like kinase 2)
- ATP5MG (ATP synthase membrane subunit g)
- DCPS (decapping enzyme, scavenger)
- BBS4 (Bardet-Biedl syndrome 4)
- CAPNS1 (calpain small subunit 1)
- RACK1 (receptor for activated C kinase 1)
- ASAP3 (ArfGAP with SH3 domain, ankyrin repeat and PH domain 3)
- GATA3 (GATA binding protein 3)
- MOG (myelin oligodendrocyte glycoprotein)
- AFM (afamin)
- DENR (density regulated re-initiation and release factor)
- CCDC40 (coiled-coil domain 40 molecular ruler complex subunit)
- HLA-DOA (major histocompatibility complex, class II, DO alpha)
- ETHE1 (ETHE1 persulfide dioxygenase)
- ESRRA (estrogen related receptor alpha)
- OXCT1 (3-oxoacid CoA-transferase 1)
- BABAM2 (BRISC and BRCA1 A complex member 2)
- B3GALT1 (beta-1,3-galactosyltransferase 1)
- B4GALT7 (beta-1,4-galactosyltransferase 7)
- SEC61A2 (SEC61 translocon subunit alpha 2)
- BLVRA (biliverdin reductase A)
- FXR2 (FMR1 autosomal homolog 2)
- HNRNPH2 (heterogeneous nuclear ribonucleoprotein H2)
- KLHL22 (kelch like family member 22)
- ATXN7L1 (ataxin 7 like 1)
- CTTN (cortactin)
- DCP1A (decapping mRNA 1A)
- CDC14B (cell division cycle 14B)
- SNTB2 (syntrophin beta 2)
- CDC42BPA (CDC42 binding protein kinase alpha)
- MAPKAPK2 (MAPK activated protein kinase 2)
- COPB2 (coat protein complex I subunit beta 2)
- ASMT (acetylserotonin O-methyltransferase)
- BLOC1S1 (biogenesis of lysosomal organelles complex 1 subunit 1)
- P2RY13 (purinergic receptor P2Y13)
- AKR1C1 (aldo-keto reductase family 1 member C1)
- TUBB6 (tubulin beta 6 class V)
- CCL22 (C-C motif chemokine ligand 22)
- EPB41L1 (erythrocyte membrane protein band 4.1 like 1)
- HLA-DRA (major histocompatibility complex, class II, DR alpha)
- FH (fumarate hydratase)
- BRD4 (bromodomain containing 4)
- DDX3X (DEAD-box helicase 3 X-linked)
- ARHGAP15 (Rho GTPase activating protein 15)
- CYP2A7 (cytochrome P450 family 2 subfamily A member 7)
- FOXG1 (forkhead box G1)
- ASGR1 (asialoglycoprotein receptor 1)
- ANKRA2 (ankyrin repeat family A member 2)
- ARHGAP25 (Rho GTPase activating protein 25)
- LINC01565 (long independently transcribed non-coding RNA 1565)
- CASP10 (caspase 10)
- EVA1B (eva-1 homolog B)
- LYRM1 (LYR motif containing 1)
- CELA2B (chymotrypsin like elastase 2B)
- CD7 (CD7 molecule)
- HLA-DMA (major histocompatibility complex, class II, DM alpha)
- IL13RA1 (interleukin 13 receptor subunit alpha 1)
- ACAA1 (acetyl-CoA acyltransferase 1)

Gene list: CPC014 PC3 6H-ei-215-10.0
